Organism: Mus musculus
Source: Enrichr library SysMyo Muscle Gene Sets
Set type: genes differentially expressed in disease samples or models against controls
Resource: http://sys-myo.rhcloud.com/

Up-regulated or higher (131):
Taf9b Rbp7 Sun3 Fndc5 Trip6 Bdh1 Ten1 Pcx Acsl6 Cldn15 Gys1 Ddah1 BC022687 Ca4 Csrp3 Slc35f6 Esam Pim3 Fmo3 Cdo1 Acadsb Casq1 Tmem35a Lrrc4b Ugp2
Ca14 H2bc21 Ybx2 Lnx1 Hk1 Smpd1 Slc38a1 Ndrg4 Clip4 Maged2 Fblim1 Lzts1 Gsta4 Gba2 Sema3g Pdlim4 Lipa Rai14 Hcn1 Zfyve21 Cish Rpl4 Lsp1 Ccl11 Creb3
Irgm2 Cnn3 Tmprss13 Gpc1 Irf9 Tgm2 Sorbs1 Asns Nmrk2 Nabp1 Adgrg1 Timp3 Hnrnpk Hrct1 Myocd Slc25a29 Naglu Klf15 Gm20632 Pla2g5 Lrtm1 Slc7a1 Kifc3 Slc2a4 Rnf38
Abat Gcnt2 Ppp1r3c Cxcl9 Ednrb Comt Helz2 Ccn3 Lad1 Noct Ptgds Efhd2 Grm1 Btnl9 Dmxl2 Marveld2 Eif2ak2 Adcy5 Fabp4 Itga8 Mybpc2 Kyat3 Slc2a1 Parp12 Mr1
H4c9 Gnai1 Kcnd2 Inmt Tceal8 Kcnq1 Cd300lg Nudt22 Bex1 Cd38 Slc6a8 Mtr Tmcc3 Pik3r1 Cirbp Irgm1 Prkcq Tnnt1 Lpin1 Ahnak2 Aldh1b1 Abcc8 Kank3 Tmem120a H3f3b
Slco2b1 Armcx4 Gpr160 Atp11a Kank2 Acta2

Gene list: MGS1237 Murine age9to12wk heart oral dose fatty acid trilinolenin PPARalphaKO v WT GSE30495
Study: GSE30495
